# GSE232631_5_v_1_brca2_mouse

Organism: Mus musculus (genes given as human orthologs)
Source: Harmonizome dataset RummaGEO Gene Perturbation Signatures
Set type: gene perturbation
Association: gene-gene perturbation associations by differential expression of genes across RNA-seq samples from NCBI GEO
Measurement: gene expression by RNA-seq

mammary epithelium mature luminal cells wildtype bio rep strain mmtvcre brca2(fl/fl) trp53(fl/+) (ml) wt vs mammary epithelium mature luminal cells mmtvcre/brca2/trp53 knockdown bio rep strain mmtvcre brca2(fl/fl) trp53(fl/+) (ml) brca2ko (RummaGEO, )

Increased expression (1378):
SNCAIP KIF26B ERG UCP1 MAB21L4 E2F7 LTF CKS2 ANGPTL2 ACOT7 NEK2 LMNB1 DCHS1 E2F1 CCN1 SKA1 CHD1 PXDC1 SPRR1B APLN CSRNP3 SH2D5 OSBPL6 LDHB ATP1B3
FZD9 HAS2 RAP2B CLMP SESTD1 THRSP LGR5 GRSF1 HMGB2 RSPO1 ANXA11 CPE FZD5 SPNS2 SPP1 ASPRV1 CLDN2 APOD KRT16 NASP SEMA3E RAD54B SCEL EDAR SEMA6D
ANLN SLC22A13 BASP1 FXYD3 BCHE TSPAN2 BTBD19 NCOA7 CMAS ALKAL2 CELF2 NDC80 NIBAN1 RNF144B PALM2AKAP2 ASAP1 SFMBT2 BAZ1A ARHGAP24 FCGBP PRDM1 PLA2G4F TMC5 ZNF521 OLAH
NTNG2 PALLD KRT6A ADCY7 SPIB FBXO32 CEACAM20 BCL2L15 DLGAP3 TMEM154 UGT8 EPB41L4A CYTIP HNRNPD TNS4 PDE12 RUFY3 SOX5 CAMK1G PBK FHDC1 THBS1 WDR43 DUSP5 UBE2C
DIDO1 FBN2 NFIB FSCN2 SEZ6L IFFO2 KCNS1 RBP7 MTSS2 CDKN3 ATP2B4 GPC3 CALD1 MARCHF3 FADS3 BMP7 RHOQ GDF5 FBXO5 TM4SF1 STC1 WFDC3 FHOD3 ENDOD1 FRMD4A
LRRFIP1 ALDH1A3 GNAI1 KCNK5 ADAMTS18 ZDBF2 KCNMA1 PTPRM NOLC1 ATF4 HROB CRACDL CNTN2 KRT73 PLA2G7 CASP14 LRR1 HS6ST2 C16orf89 TPBG STMN2 EPHB1 CDC42EP3 TACC3 DNMT1
IL1RAP RPL35 ALOX12 SULF2 SCUBE1 TNS1 SLC38A2 PDE7A HIVEP3 FN1 SOCS5 NFATC2 SBSPON KLK8 PRICKLE1 IGFBP5 FHL2 HSPD1 NRP2 HIVEP2 GCK AK4 COL1A2 ARHGEF40 PMAIP1
CCND2 AMMECR1 TRIB1 ARHGAP11A GPSM2 SCRG1 P2RX7 SLC7A11 COL17A1 CNTN1 SOX14 KIF4A PLK1 GSN AZIN1 NOTUM HEY2 SPC24 GPX3 PDE4B PXDN CLDN15 COL27A1 FGFBP1 LPAR3
AEBP2 BIRC5 SOX10 PLEKHB1 KNL1 XKR4 TENM2 SLC5A8 HOMER1 NLRP10 CRYBG1 ROBO2 IL19 PCDH19 RUNX2 CENPA MCL1 PALMD CCNA2 TMEM117 SACK1D PPP2R3A SLC2A9 DOCK9 DAPL1
TUBA1C PLIN2 HOPX ANPEP PLEKHS1 OLFM4 BARX2 ADGRL3 STEAP3 CNKSR3 MOB3B BAMBI MREG GRIK3 TRIP6 NDP PLTP SMARCA1 KLK13 TIAM1 TENT4A HR CSRNP1 CAPN6 NFKB1
LMO4 PRKG1 NCAPH PTHLH HNMT KNTC1 NR4A2 ADAMTS8 LGALS7 TGFB3 GAR1 CPNE8 ADAMTS14 RASAL1 TTC28 IFI27L2 SHF ZFAND2A RFLNB BACE2 PROS1 TP53BP2 KRT23 CHAF1A CCDC85B
CTSC TICRR PLA2G2F AGFG1 FSCN1 UNC80 PKIA GP2 ARMCX4 PDK4 LGR4 CHAC1 NRXN1 AXIN2 OSBPL1A FIBIN SLC26A9 WIF1 FLRT3 C1orf21 CDK5R1 KIF20B LTB4R TNFRSF11B FBXW7
PLB1 GAD1 PGLYRP1 SEC24D CDC20 NFKBIZ RNF144A ADORA2A BRIP1 OGFRL1 SEPTIN11 ZBTB7C COL12A1 SLC5A9 CCNB1 RGS16 KCNC4 KIF2C XDH KCNJ14 PTCH2 MFAP3L KCNMB4 PKP1 CHD5
COL4A2 PIK3CB ADGRA3 PLK2 RND3 HSPH1 FUT2 RACGAP1 NMD3 EGR2 NFIX KCTD12 CRTAC1 CCDC13 LAD1 RARB BTN1A1 ZHX3 ANXA3 METRNL GLRB PCDH12 FBLN5 CRY1 SMC4
USP1 DUSP6 INSIG1 CDC45 FLNA ASIP EYA1 MXD1 SPAG5 MKX COL14A1 DSC3 GJB2 HUNK FZD7 EPSTI1 ID1 RPL35A PTPRU SOSTDC1 RASSF10 TMCC3 FMO1 GABRP SEMA6A
PPP2R2B LRRC59 PRDX4 MSN CYP1B1 GNAI3 BUB1 KRT15 CSN2 FAT2 ATP13A5 MCM10 TMC1 GUCY1B1 RIC3 CACNA2D1 STOML3 NTNG1 POU3F1 ENTPD1 CDK6 STK39 KIF18B RTP4 BNC1
CD74 ATP13A4 MUC15 UBD CALHM5 IGF1R THEM5 GYPC PLEKHA7 FUT9 ANP32B BDKRB2 ECRG4 ST6GALNAC6 ARSI TSLP SCN5A SH3RF2 TMTC1 DLX3 IER5 SMOX SSR2 VSNL1 C15orf62
RPS29 POLN CDC25C KCNMB2 IDI1 MGLL PPIC ECT2 KCNN4 TGFBR3 HSP90AB1 COL5A2 GPX2 CXCL9 PTPRE PBX1 ART3 KIF11 KIAA0040 ACTA2 LARP1B PRELP FBLN2 TLE4 PIGR
IGFBP7 TSPAN8 ST6GAL1 PLCE1 PPL VDR ESYT3 PLS3 ADD3 AMPD2 CYP7B1 CEP55 ENPP2 ATP12A DERL3 ARHGEF39 STIL CRYBA4 PARD6B FOXC1 PRR11 NOPCHAP1 FST PLK3 EPHA4
SLC43A2 SEMA3B LYPD3 IL1RN EPHA7 BNIPL CAVIN2 GALNT6 CDH15 TRPC6 GATA2 MFRP ANKRD29 MX1 ABAT PHYHIP SDC1 POLA1 BCL11A TWIST1 SLC3A2 KIF26A CTNND2 ATP6V1B1 NR4A1
HSPG2 SERPINB10 CCNB2 COL25A1 LBP PEG10 NEBL GTSE1 ALDH1L2 ASXL3 RAB11FIP5 TUBB2A EPHA2 PTBP1 ENPP1 TACR3 LCN2 RAB30 EGR3 DEGS2 NANOS1 EPHB2 FNIP2 PENK CLSPN
CCN2 IKZF1 MUC20 SOBP UNC5CL LGALS1 FOSL2 SLC1A1 UACA LRIG3 EDARADD KRT80 C5orf46 KCNJ15 C1QTNF1 ATP2B1 SH3RF3 RSAD2 APOBEC1 CCDC88B DSCAML1 FSTL1 S1PR3 DUSP1 SERPINE1
ROR1 RAP1GAP2 CDCA2 LRATD2 ITGA8 MASTL S100A14 NAV3 MTHFD2 PCLAF CRB1 CDCA3 ETV6 LRRC8C CDCA8 FJX1 DYSF CITED4 TRPV6 MAP2 ADAMTS1 EFNA5 MKI67 MIS18BP1 PIF1
IGFBP2 CD72 SNX24 SYNPO JMY SYT9 MCC MEX3C ARHGAP26 FRMD6 MATN4 LIX1L HELLS MAMLD1 CST6 RCN3 PRCP PDLIM1 NRARP SACK1A NPR3 POSTN SERPINB2 CLCA2 PDZRN3
LAMA3 ARL5B SACK1C ITPRIP PTGES DACT2 CHRM3 KLF5 DUOX1 NEDD9 DSG3 TRABD2B TAMALIN PERP SOX11 NES FOXM1 TNFRSF11A CCDC141 SCARA3 MMP2 IRS2 COL4A5 ALPL SMTN
MUC19 NCAPG2 LAYN ASTN2 C1orf115 SORD FOXO1 PRRG4 PER1 CA9 CASQ2 SNORC GFRA1 FGD5 TMOD1 PCNA CKS1B BRINP1 DISP1 ELF4 ADGRF4 SOX6 COL18A1 FYN TDRD1
MATN2 SLC6A17 ANXA2 CHADL COL2A1 IDH1 TGM5 PABPC1 CH25H ST8SIA6 CREB5 TIAM2 IL23A VCAN CHST2 WSCD2 CSF3 F13A1 TUBA1A SPRY2 ESCO2 FGD3 KAZN DDR2 CCL20
TNS3 CYP26A1 GOLIM4 CCL2 BCL2 KIRREL1 SAMD4A SLC39A8 ARHGEF28 EPB41L2 AHCTF1 COPS3 QSER1 PLSCR2 ART4 SRRM4 TENM4 EPHX3 POU2AF1 NQO1 PLAT SLC4A4 SDK1 CSF1 CDH3
ITPRID1 MFHAS1 LTBP1 ISG15 SGO2 MYC TXN ZFP36L2 GSTO1 RCC2 TFPI2 ADAMTS20 PDGFB LURAP1L DLL1 GK5 HSPB1 CIT ANKRD50 HSPB8 GPRC5B IGSF10 STOX2 POLE CLIP2
HSD11B1 KIF22 UTF1 SLTM GAS1 COL6A3 SLC39A4 PHLDA1 WNT6 ANXA1 PCDH8 KPNA2 IGFBP3 TRPV3 MLLT1 C4orf54 CD44 ASPM TAGLN TSPAN18 PRR9 SEPTIN5 CWH43 JAG2 FOXA2
PHLDA3 STK26 KLK14 FAT4 PGM5 DIPK2A CENPP SMPDL3B TKTL1 RASSF5 ST6GALNAC4 HHIPL2 STK40 PLK4 CHST11 PTGS1 MAT2A HACD2 PAPPA IRF2BP2 CCDC148 RBPJL NKD2 MGAT4A B3GALT5
LIF TRIM59 NDRG1 SLC6A2 DEPTOR PIGZ GRB10 SERPINH1 KCNQ1 IL17B KLF6 TNF VEGFC RLIM ITM2A DSC1 ICAM1 PIPOX SLC38A4 PFKP CYP51A1 CP COL16A1 TAF4B SHBG
PI15 TIMP3 TNFSF15 ERICH3 TOP1 RAB7B PLPPR4 DCLK1 C10orf90 MGST1 KIF23 ILDR2 TSC22D3 ABCA12 KNSTRN ARC RBPJ ENC1 ESM1 AFAP1L2 NUCLEOLIN SPARC LAMB1 OXCT1 DMD
SCML4 CD109 CLDN1 SLPI ACSS1 SEC16B RUNX3 DPYSL3 KIF14 CENPM GLI1 OAS3 FIGNL1 KRT5 ELOVL4 HACD1 LGR6 PTPRZ1 WNT10A C2orf72 CXCL14 COL4A1 COL9A2 B4GALT6 DCUN1D4
ARHGAP6 BBOX1 SERPINB11 BST1 CDH11 MYH11 KLK10 CCDC33 NOCT ACOD1 LIPG SMOC2 KLK7 LAMA4 AMPD1 CCT6A MRC2 ACSL1 ETV5 GLI2 TPM2 TSHZ2 CXCR4 TNFAIP2 CPXM2
ATRNL1 TRIM29 HMCN1 ARK2C SBSN TLR2 ENPP3 NAA50 WIPF3 MAFB GRM8 SGO1 TP73 SLC28A3 C3orf52 CAMK1D SLC26A7 TUBB3 CRYAB PRSS12 PLOD2 IRX4 NT5E SACK1B HDGF
SNAI2 SDK2 RRM2 CKAP2 MOXD1 EFHD1 DTX1 UPK3A MAML2 PSORS1C2 IRF7 HCK NSG1 UNC5A TMC7 FLNB EXO1 RAPH1 HS3ST1 DLGAP5 KRT14 DSE LY6D CMPK2 GPC6
PLET1 PSAT1 PTGER3 FREM2 KIF21A DLC1 TCFL5 CORO2B ELMO1 ERCC6L S100A8 NREP SPMIP3 NPY FADS1 RRS1 EMID1 ARTN INPP4B KANK1 AFF2 CDCA5 LRTM3 CA2 CITED2
RDH10 MYBL2 COL9A3 ZNF750 OXSR1 ABCB1 LTBP3 ANKRD22 TNN CDT1 ADAMTS5 GPRC5A SOX21 RELN NOS2 ESPL1 CYBRD1 IL33 TNFAIP3 NCAPG LTBP4 SESN2 CA13 CYP17A1 HBEGF
MEDAG GPR87 CEP85 MAST4 STUM PLCL1 PLAU CDV3 SCUBE3 ATP10B ACAD9 SEMA5A SPC25 ALDH2 ANTXR1 EEPD1 CYP2F1 CYP24A1 ALOX5AP PYGM GPR132 PDE3A LHFPL2 ATP6V0A4 DSCAM
ADGRG2 GPR156 STARD4 TMSB10 PTGER2 HPGD ARHGAP31 SLCO2B1 LGALSL SLC9A9 CHI3L1 SIAH2 EMP2 CHL1 TMEM47 CIART MME PKP4 BOK ARL4C KLF13 LAMA1 SLC26A1 NSL1 TTC7B
ADAMTS15 TESK1 NT5DC3 MAF HGF CTTNBP2NL AKAP12 OTULINL PRRX1 PRC1 SLIT3 ATP6V1C2 KRT17 ATP11A SH3KBP1 FAM180A GPX8 KLK9 BEAN1 HS6ST1 PPAN HAUS3 TRPM5 HMGCLL1 TRNP1
LTB4R2 EGLN3 ABTB3 TNFRSF19 DLX5 EFNB2 SLC6A15 KLF7 TP63 SMC2 SRGAP3 SHANK2 SAMD9L PSAPL1 TUBA1B SORBS1 PCDH7 BEGAIN FERMT1 MARK1 SLC5A1 NCAPD2 CHST15 IER3 PRR35
SPINK5 EHF TUBB6 H3C1 KIF21B NRK LMTK2 TNNT2 NUP62CL CCNJL RNASE1 MGAM CDR2 SH3PXD2B IL24 ENOX1 CRYBG2 GJA1 MFGE8 PRDM5 AEBP1 PTPRS RASGEF1B PCOLCE2 P3H2
PPP1R14C RBP1 RASSF4 NFKBIA PAMR1 TUBB ABLIM3 TPRG1 BUB1B SPX AFF3 SP100 TSHB AXL TET3 PPP1R15B FABP5 CLMN AURKB KHDRBS3 LAMB3 ERLN LMO1 NLRC5 ABL2
ZFAND5 PTGS2 NUP62 MXD3 DDAH1 ASF1B TRIO FBP1 MALL COL6A2 SERTAD4 TRH PDPN DUOX2 NTN1 SPINK1 CALCRL NOTCH2 DAPK2 NOTCH1 G0S2 GPRIN3 TTPA CNMD CHGB
KRTDAP NUS1 PCDH18 PPP1R10 BACH2 P2RY1 ITGB8 MBD1 TFRC CCL5 CEBPD BGN ITGA9 RERG EGR1 A3GALT2 EGFL6 FLRT2 IQGAP3 SLC15A2 VIM BBS7 BCL11B SLC20A1 EREG
ULBP1 PPARGC1A PTPN13 MCM5 NHSL1 NR3C1 PGF DDIAS FGF2 KLF12 LRP8 IFIT2 UHRF1 LBR NUF2 CDK1 MCM3 MSRB3 NECTIN1 ADCY2 FBLN7 SFRP1 WASF1 CEBPB CXCL12
MAN2A1 RAMP3 WNT5B PLEKHG1 FADS2 CALU PAG1 RTN1 NUSAP1 RHOJ AQP9 PTGER4 BMP15 MYLK BOC RNASE4 EDN1 PLBD1 E2F8 FAM111A NPAS3 GPM6B TENM3 TMEM45A MERTK
COL7A1 UAP1 TFAP2C MAP3K21 MELK DTL VCAM1 GJB6 TTK RFTN1 FOXQ1 C21orf91 CRABP2 MCAM DBF4 CADM1 APOE SLC7A1 VWA2 SAMD12 GRIP1 ZC3H12A LRRK2 GAS6 COL9A1
E2F2 CCND1 DHFR PCYT1B DIAPH3 KLHL29 ARHGAP44 IVL PAK3 CDC25B ADGRB2 DDIT4L DNAH14 TPX2 TENT5B USP53 SMIM43 PCSK6 SLC6A14 CHKA WTIP RPSA FBLN1 PDLIM3 DCK
RESF1 CDK14 CDC42SE1 MUC4 PIWIL2 KIF15 CIP2A EPHX1 GALNT2 H2AZ1 KIF20A ELOVL6 TROAP IVNS1ABP COL11A1 NRG1 KIT GAS7 SLC7A5 CSN1S1 FAM167A RGS20 POM121C DMKN JPH2
DBI PINLYP CALML3 DEPDC1 COL4A6 CA12 MAP4K4 FOSL1 MYCN CFTR UNC5B SLC35F2 CYP4B1 NEIL3 NARS1 PARPBP TIGD3 TRIM47 TLN2 ELF5 HMMR CKAP2L ITPKB CENPE PSRC1
DIO2 PDZD2 SHCBP1 TPST1 ABTB2 CAPZA1 SLC6A7 PGLYRP4 BMP6 PTX3 EGFR SLC2A13 NR4A3 ACTR3B TPM4 UCHL1 PIK3AP1 CMKLR1 MEGF10 ANKRD1 PGK1 FZD1 SRGAP1 HSPA5 TIMM8A
NAV2 ATAD2 TGFB2 OLFML3 PBX3 TINCR TOP2A CENPF PLXDC2 TNC STAC2 MELTF ID4 STRA6 FBXL7 PPP1R3B ACP5 IGSF3 BLNK DUOXA1 INCENP NLRP6 DUSP14 STMN1 GPR153
MEX3A DCHS2 ACKR3

Decreased expression (630):
ABCA1, ABCA5, ABCC3, ABCG1, ABHD14B, ABHD4, ACAD10, ACADL, ACADVL, ACBD5, ACP2, ACSF2, ACSS3, ACTG1, ADAM10, ADCK5, ADRA1D, ADSS1, AFAP1L1, AFF4, AGPS, AGTRAP, AHCYL2, AKAP1, AKAP10,
AKAP13, ALCAM, ALDH3B1, ALDH6A1, ALG14, AMFR, AMPD3, ANGPTL4, ANK3, ANKRD13B, ANKRD24, ANO1, ANO6, ANXA4, AP3M2, AQP11, AQP5, ARG2, ARHGAP40, ARHGEF17, ARHGEF25, ARL6IP1, ARRDC3, ASAP2, ATF3,
ATOSA, ATP2C1, ATP2C2, AZIN2, B3GNT2, B4GALT4, B4GALT5, BBS2, BHLHE41, BMF, BMP3, BMPR1B, BNIP3, BSG, BTBD1, C1RL, C5, C5orf15, CA8, CAB39L, CACFD1, CACNB3, CALCA, CAMK2N1, CAMTA2,
CAPN5, CAPN8, CAPSL, CAV1, CAV2, CBR1, CCDC136, CCDC47, CCNL2, CCPG1, CD164, CD200, CD63, CD82, CDC14A, CDC42EP4, CDC42SE2, CDC50A, CDC50B, CDH13, CDO1, CDON, CDS2, CEMIP2, CERT1,
CFAP126, CHD3, CHD6, CHMP3, CHRNB1, CHST1, CIRBP, CITED1, CLDN10, CLDN4, CLDN8, CLIP4, CLK1, CLK4, CMTM6, CMTM8, COL22A1, COL8A1, COL8A2, COLGALT2, COPG2, CORO6, COX4I1, CREB3L2, CRY2,
CTNNBL1, CTSB, CTSO, CTTN, CUEDC1, CXCL17, CYB561, DALRD3, DBP, DCAF8, DDRGK1, DDX5, DGAT2, DHRS3, DHX34, DIPK1A, DKKL1, DLG4, DMBT1, DMPK, DNAI1, DNAJA4, DNAJC12, DNAJC3, DNAL1,
DNM1, DOK6, DOP1B, DRAXIN, DST, DSTN, DSTYK, DUSP18, DUSP4, DYNC1H1, DZIP1, EEF1A1, EEF2, EGFLAM, EIF4B, ELAPOR1, ELMO3, EML2, ENHO, EPB41L3, EPCAM, EPN2, EPN3, EPS15, EPS8,
ERBB2, ERBB3, ERLEC1, ESR1, ESRRB, ESRRG, ETFB, ETNK1, ETS2, EVA1C, EVI5, EVPL, EZH1, FADS6, FAM174B, FAM43A, FBXL20, FBXO2, FBXO44, FCGRT, FGB, FGF11, FGF14, FGFR1, FGFR2,
FGG, FKBP9, FLNC, FMNL2, FMO2, FNDC5, FOS, FOSB, FOXA1, FUCA1, FXYD2, FXYD6, FYCO1, FZD4, GABBR1, GADD45A, GADD45G, GALM, GALNT11, GALNT12, GATA3, GCLC, GCNT2, GDE1, GFPT2,
GGTA1, GIPC2, GLG1, GLOD4, GLUL, GNG12, GNPNAT1, GNS, GPAM, GPR146, GRINA, GRK3, GSE1, GUK1, H1-0, H1-2, H1-4, H2AC25, H3-3B, H6PD, HADHB, HAP1, HDAC1, HDAC11, HDDC3,
HEG1, HEPACAM2, HERC2, HES1, HIP1, HIPK2, HLA-DMB, HLF, HMGCL, HMGCS2, HOXB2, HOXB3, HP, HS3ST6, HSD17B11, HSD17B4, HSD3B7, HSDL2, HSPA1A, HSPA4, HSPA8, ID3, IDO1, IL13RA1, IL6ST,
INPPL1, INSR, INTS6L, IQGAP2, IRF2BPL, ITFG1, ITGB1, ITIH5, ITM2C, ITPR2, JADE2, JAK3, JUN, JUNB, JUND, KANK3, KATNIP, KCNH1, KCNH2, KCTD11, KIF1B, KITLG, KLHDC8B, KLHL3, KRT18,
KRT19, KRT7, KRT8, KTN1, LAMA5, LAMP2, LAPTM4A, LARGE1, LASP1, LCP1, LDAF1, LIFR, LIMCH1, LIPE, LMAN2L, LMBR1, LMNA, LMX1B, LPCAT3, LPIN2, LRCH4, LRG1, LRP1, LRRK1, LY6E,
LYPLA1, MACROH2A2, MAD2L1, MAD2L2, MAN2A2, MAN2B2, MANBA, MAP1B, MAPK9, MBOAT1, MCUR1, MDM4, MEIS1, MIMS2, MINDY2, MLPH, MMP15, MPRIP, MR1, MS4A4A, MSI2, MTF2, MTMR6, MTMR7, MTSS1,
MTUS1, MUC16, MVP, MYCBP2, MYCBPAP, MYLIP, MYRF, NAGA, NALCN, NAPRT, NAPSA, NBEAL1, NCK2, NCKAP5, NCOR1, NDFIP1, NEK7, NF1, NGRN, NHERF2, NICN1, NIPAL3, NPC2, NPRL3, NR1D1,
NR1D2, NRBP2, NRXN2, NRXN3, NSMAF, NUAK2, NUMA1, NUPR1, NXF3, OGDH, OPLAH, OS9, OSBPL9, OSTM1, P3H4, PBXIP1, PCDHAC1, PCDHAC2, PCDHB1, PCDHGC4, PCMTD2, PCNX1, PCOLCE, PCYOX1, PFDN5,
PHC3, PHKB, PHYH, PIK3C2G, PLA2G4A, PLAAT3, PLCB1, PLCL2, PLEC, PLEKHA6, PLEKHG3, PLOD1, PLS1, PNISR, PNMT, PNRC1, PNRC2, PODXL, PPM1K, PPM1L, PPP1R9B, PPP2R5C, PRAG1, PRDX5, PREX1,
PRKAR2B, PRLR, PROC, PROM1, PRSS22, PRSS23, PSD3, PTBP3, PTDSS2, PTGR2, PTN, PWWP3B, PXYLP1, PYGL, QSOX1, RAB27B, RAB5B, RAB6B, RABEP1, RACK1, RAD50, RARA, RASEF, RASGRF1, RASSF6,
RBM24, RBMS3, RCAN1, RCBTB2, REEP6, RETREG3, REV3L, RHBDD1, RILPL1, RMND5A, RNF103, RNF130, RNF141, RNF207, RPL26, RPL29, RPL3, RPS2, RPS27A, RRM2B, RUNDC3A, RWDD3, S100A6, SAMD14, SAMD5,
SBNO2, SCAP, SCNN1A, SCNN1B, SCPEP1, SDF4, SDR42E1, SEL1L, SEMA3F, SEMA4C, SERINC1, SERINC3, SGMS1, SHISA4, SIGIRR, SIK1, SIPA1L3, SKP1, SLC12A2, SLC12A7, SLC16A5, SLC22A17, SLC24A3, SLC25A17, SLC25A20,
SLC25A23, SLC25A30, SLC25A35, SLC25A36, SLC35F3, SLC35G2, SLC38A1, SLC44A4, SLC46A3, SLC5A5, SLC5A6, SLC7A2, SLC7A4, SLC9D1, SMG6, SMIM38, SNED1, SNX33, SOCS3, SORL1, SORT1, SPECC1, SPECC1L, SPEF2, SPEG,
SPTBN1, SPTLC3, SRCIN1, SRR, SSBP4, SSH3, ST6GALNAC2, STC2, STEAP2, STIM1, STK38L, STON1, STXBP4, SV2C, SYNE1, SYNGR1, SYT14, SYT7, TACC1, TAPT1, TASOR, TBC1D16, TBC1D9B, TBX3, TCEA3,
TEAD2, TEF, TFAP2B, TGFBR2, THNSL2, THOC2, THRA, TIA1, TLCD4, TLE2, TM7SF3, TM9SF3, TMC4, TMCC2, TMED10, TMED3, TMEM106B, TMEM123, TMEM135, TMEM158, TMEM205, TMEM59, TMPRSS2, TMPRSS6, TMSB4X,
TNFRSF21, TNFSF11, TNPO1, TOGARAM2, TOM1L2, TOX3, TP53, TP53INP2, TPH1, TPPP, TPPP3, TRIM68, TRPS1, TSC22D1, TSPAN1, TSPAN13, TSPAN9, TTC38, TTC6, TUBA8, TVP23B, UBE2Q2, UBR1, UPK2, VAMP2,
VAV3, VDAC1, VILL, VIPR1, VMP1, VPS13C, VPS37A, VSIG10, VWA8, VWF, WDFY3, WDR11, WDR19, WDTC1, WFDC2, WFS1, WLS, WNK2, WNT4, WNT5A, WWC1, XPR1, ZBTB16, ZBTB4, ZCCHC24,
ZCCHC7, ZDHHC1, ZFAND1, ZMYM6, ZNF664

Study: GSE232631
Link: https://rummageo.com/term-search?q=GSE232631
